Organism: Homo sapiens
Source: Harmonizome dataset LINCS L1000 CMAP Signatures of Differentially Expressed Genes for Small Molecules
Set type: small molecule perturbation
Association: gene-small molecule associations by differential expression of gene following small molecule perturbation
Measurement: gene expression by L1000 assay

Increased expression (60):
- AIM2 (absent in melanoma 2)
- AMIGO2 (adhesion molecule with Ig like domain 2)
- ANXA2 (annexin A2)
- ANXA2P2 (annexin A2 pseudogene 2)
- ASNS (asparagine synthetase (glutamine-hydrolyzing))
- C6orf62 (chromosome 6 open reading frame 62)
- CAPN2 (calpain 2)
- CCT2 (chaperonin containing TCP1 subunit 2)
- CD44 (CD44 molecule (IN blood group))
- CLGN (calmegin)
- CLU (clusterin)
- CXADR (CXADR cell adhesion molecule)
- CYCS (cytochrome c, somatic)
- EGFR (epidermal growth factor receptor)
- EIF1 (eukaryotic translation initiation factor 1)
- EIF5 (eukaryotic translation initiation factor 5)
- ENO1 (enolase 1)
- FHOD3 (formin homology 2 domain containing 3)
- GRB7 (growth factor receptor bound protein 7)
- HSPA1A (heat shock protein family A (Hsp70) member 1A)
- LEF1 (lymphoid enhancer binding factor 1)
- LUM (lumican)
- MAGEA1 (MAGE family member A1)
- MBOAT7 (membrane bound acylglycerophosphatidylinositol O-acyltransferase MBOAT7)
- MET (MET proto-oncogene, receptor tyrosine kinase)
- MT1X (metallothionein 1X)
- MTSS1 (MTSS I-BAR domain containing 1)
- MYBL1 (MYB proto-oncogene like 1)
- NBPF10 (NBPF member 10)
- NLRP2 (NLR family pyrin domain containing 2)
- OAT (ornithine aminotransferase)
- PHLDA1 (pleckstrin homology like domain family A member 1)
- PHLDA2 (pleckstrin homology like domain family A member 2)
- PLS3 (plastin 3)
- PLXNA1 (plexin A1)
- PRNP (prion protein (Kanno blood group))
- PSMD2 (proteasome 26S subunit ubiquitin receptor, non-ATPase 2)
- PTGDS (prostaglandin D2 synthase)
- RGS13 (regulator of G protein signaling 13)
- RND3 (Rho family GTPase 3)
- RRAS2 (RAS related 2)
- RUNX1T1 (RUNX1 partner transcriptional co-repressor 1)
- S100A10 (S100 calcium binding protein A10)
- S100A13 (S100 calcium binding protein A13)
- SDC1 (syndecan 1)
- SEMA3C (semaphorin 3C)
- SHC1 (SHC adaptor protein 1)
- SLC25A37 (solute carrier family 25 member 37)
- SLC6A8 (solute carrier family 6 member 8)
- SNAI2 (snail family transcriptional repressor 2)
- TBX3 (T-box transcription factor 3)
- TFAP2C (transcription factor AP-2 gamma)
- TFRC (transferrin receptor)
- TMSB15A (thymosin beta 15A)
- TP63 (tumor protein p63)
- TRIB3 (tribbles pseudokinase 3)
- TXNL4B (thioredoxin like 4B)
- UBE3C (ubiquitin protein ligase E3C)
- UPP1 (uridine phosphorylase 1)
- USP22 (ubiquitin specific peptidase 22)

Decreased expression (46):
1060P11.3, ABAT, AZGP1, BDH2, BEX1, CCL18, CCND2, CEACAM6, CES1, CHN2, COL9A3, CPVL, CYBA, CYTL1, DAPK1, DDX3Y, EIF1AY, FABP7, FCGRT, FOLR1, GATM, GPX3, HDAC2, HSD17B10, HSD17B11,
IDH2, IFIT1, IGFBP2, KCNE4, KLK7, MCUR1, MEIS1, PDCD4, PDZK1IP1, PEG3, PLK1, PTGIS, PTGS1, QPRT, SIDT2, SLC4A4, SPRY1, TACSTD2, THBS4, UGT2B28, WFDC2

Gene set: BRD-K90382497_-666_SW620_6.0_h_10.0_um
